# MGS273 Murine prim myotube 36h diff v 0h diff GSE10424

Organism: Mus musculus
Source: Enrichr library SysMyo Muscle Gene Sets
Set type: genes differentially expressed in disease samples or models against controls
Resource: http://sys-myo.rhcloud.com/

Up-regulated or higher (288):
Casq2, Cacng1, Ldb3, Hipk3, H2bc1, Cdip1, Tmem38b, Eif2b4, Sema3b, Tnnt2, Sec14l1, Dvl1, Cryab, Wsb2, Strn3, Lrpap1, Rufy1, Rtn2, Sucla2, Ak1, Ryr1, Shroom3, Hebp1, Pde4dip, Rasip1,
Chrna1, Ric8a, Cdh15, Aco2, Vps53, Rb1, Zeb1, Tcap, Tgfb3, Mast3, Twf2, Crip2, Cav3, Chrnd, Cpeb2, Klf5, Plpp1, Zfp36l1, Limch1, Ndrg4, Tmbim1, Adss1, Stx4a, Myom1, Sypl1,
Chrng, Gatd3a, Abcc9, Hibadh, Atp2a2, Trp53inp2, Thop1, Pcyt1a, Acadl, Abcd1, Anks3, Pdhb, Asxl1, Atp5mj, Amot, Pard6a, Sgcg, Myog, Rxrg, Edem3, Cfl2, Ndufa5, Ak3, Il6st, Itga7,
Prodh2, Arl8b, Hypk, Lamb2, Psen2, Snx21, Hrc, Gpc1, Nnt, Hsd17b7, Josd2, Ybx3, Bcl6, Mvp, Cacna2d1, Prnp, Usp2, Cd164, Kctd9, Mtfr1l, Mylpf, Agl, Itm2a, Fyttd1, AI464131,
Tmem123, H3c15, Rnpepl1, Nkiras1, Ctnnal1, Ssx2ip, Emp2, Sh3bgr, Neu1, Acsl1, Cfap418, Sorbs1, Mvd, Acyp2, Ttc3, Fyn, Tmem37, Cacna1s, Trim13, Mid1ip1, STXBP3A, Tnni2, Erbb3, Reep1, Chi3l1,
Art1, Rrad, Ypel3, Pkia, Ablim1, Tprg1l, Cox7a1, Ralgps2, Pccb, Rnf123, Pgap4, S1pr1, Atp6v1d, Atp13a3, Lamc2, Plekho1, H2bc4, Zfp30, Atp2a1, Cyb5r1, Spast, Stard10, Gga2, Slc16a2, Pfkm,
Fzd9, Traf4, Cdh13, Rogdi, Capn3, Myh8, Ppfia4, Pdha1, Atp5po, Inpp5a, Gys1, Dyrk1a, Nsdhl, Gatm, Raf1, Scd1, Ldlr, Tgm2, Nfix, Mast2, Smpd2, Nipsnap2, Spart, Tnnc2, Tnnt3,
Myh3, Arl4a, Apobec2, Phka2, Zdhhc14, Enah, Isyna1, Ckm, Sgcb, Rab12, Mapk12, Dnajb2, Srpk3, Tnnc1, Ddc, Ptp4a2, Acp6, Mllt11, Actn3, Sesn1, Ogn, Gnpat, Patj, Wbp1l, Bex1,
Nrk, Casq1, Zfp275, Coq9, Aamdc, Des, Loxl1, Adipor2, Fem1a, Ankrd40, Dcaf8, Tuba4a, Kif1b, Myom2, Pstpip1, Cox6a2, Inppl1, Dcaf11, Psme4, Hapstr1, Pygm, Dnajc5, Ndufa6, Msmo1, F2,
Zfp106, C1qtnf3, Chchd10, Csrp3, Flcn, Cmbl, Mtmr1, Tspan3, Adgrg1, Rps6kb1, St3gal5, Pgam2, Smyd1, Tbx15, Hmgcs1, Pdlim3, Atp1a2, Cyb5r3, Trio, Mrpl53, Lmo7, Ndufa13, Eepd1, Rragd, Reep5,
Tspan33, Hspb2, Wfs1, Herpud1, Mybph, Ckb, Dlgap4, LOC100861722, Acsl4, Stam2, Gamt, Apbb1, Pld3, Ndufb9, Arl6ip5, Srgap2, Myl6b, Spryd4, Ckmt2, Actn2, Ap4s1, Tspan13, Oxct1, Tfeb, Sgca,
Pitx2, Cdkn1c, Sema3c, Smtn, Slc12a2, Flii, Crat, Kpna1, Tmem62, Ubac1, Alas1, Ctsf, Map1lc3a

Study: GSE10424
